# propoxycaine-6803

Organism: Homo sapiens
Source: Harmonizome dataset CMAP Signatures of Differentially Expressed Genes for Small Molecules
Set type: small molecule perturbation
Association: gene-small molecule associations by differential expression of gene following small molecule perturbation
Measurement: gene expression by microarray

Increased expression (98):
ADAMDEC1 AKAP4 ALS2CL AMPD3 ATF6B BTF3P11 C3 CA4 CACFD1 CACNA1I CAMK4 CAMP CCR5 CD40 CDC25C CDK5R2 CEACAM6 CEP164 CHKB CLCN7 COL4A3 CRYBG2 CTAG2 CXCR4 DLL3
DOK1 EMID1 EPM2A EPS8L3 FBLN1 FBXO41 FCAR FGL2 FSCN3 GABRR2 GFER GJA8 GNAO1 GPC3 GPR153 HPCAL4 HTR1A HYAL3 IDUA IGHG1 IGHM IL1B IL24 IL6R INKA2
IRF4 KCNN1 LIN7A LRP12 LRRC37BP1 LUZP4 MARK2 MEF2C MOCS1 MRAS NOP16 NPTX1 NRSN2 OTUD7B PATZ1 PMCHL1 PRB4 PRSS50 PTGER3 PTPRM PYY RBFOX1 RER1 RGS10 RTEL1
SCN10A SERGEF SERPINA5 SHOX2 SLC12A5 SNTG1 SRCAP STAB1 STAG3 SYNC TBC1D2 TCF25 TCP11L1 TMPRSS4 TPMT ULK2 UPK3B VDR XIAP ZC3H7B ZNF202 ZNF280A ZNF37BP

Decreased expression (99):
- ABHD17B (abhydrolase domain containing 17B, depalmitoylase)
- ACTR8 (actin related protein 8)
- AGO3 (argonaute RISC catalytic component 3)
- AKAP12 (A-kinase anchoring protein 12)
- ALKBH4 (alkB homolog 4, lysine demethylase)
- ALPK1 (alpha kinase 1)
- ANKRD40 (ankyrin repeat domain 40)
- ARC (activity regulated cytoskeleton associated protein)
- ARID3B (AT-rich interaction domain 3B)
- ASB7 (ankyrin repeat and SOCS box containing 7)
- BAG4 (BAG cochaperone 4)
- BCL11B (BCL11 transcription factor B)
- BCORL1 (BCL6 corepressor like 1)
- BGLAP (bone gamma-carboxyglutamate protein)
- CBR4 (carbonyl reductase 4)
- CBX8 (chromobox 8)
- CCNO (cyclin O)
- CD302 (CD302 molecule)
- CD79B (CD79b molecule)
- CD82 (CD82 molecule)
- CLCN5 (Cl-/H+ antiporter 5)
- CROT (carnitine O-octanoyltransferase)
- CYP27B1 (cytochrome P450 family 27 subfamily B member 1)
- CYP2R1 (cytochrome P450 family 2 subfamily R member 1)
- DOCK1 (dedicator of cytokinesis 1)
- EHMT1 (euchromatic histone lysine methyltransferase 1)
- EIF5A2 (eukaryotic translation initiation factor 5A2)
- ELAVL3 (ELAV like RNA binding protein 3)
- EPB41L5 (erythrocyte membrane protein band 4.1 like 5)
- FKBP14 (FKBP prolyl isomerase 14)
- FZD2 (frizzled class receptor 2)
- GAMT (guanidinoacetate N-methyltransferase)
- GPALPP1 (GPALPP motifs containing 1)
- GPR27 (G protein-coupled receptor 27)
- GPRASP1 (G protein-coupled receptor associated sorting protein 1)
- GPRASP3 (G protein-coupled receptor associated sorting protein family member 3)
- GUSBP3 (GUSB pseudogene 3)
- GYS1 (glycogen synthase 1)
- HIRIP3 (HIRA interacting protein 3)
- IFI6 (interferon alpha inducible protein 6)
- IGFBP6 (insulin like growth factor binding protein 6)
- KDM8 (lysine demethylase 8 (putative))
- KIAA0319L (KIAA0319 like)
- KIZ (kizuna centrosomal protein)
- L2HGDH (L-2-hydroxyglutarate dehydrogenase)
- LRRC61 (leucine rich repeat containing 61)
- METTL8 (methyltransferase 8, tRNA N3-cytidine)
- MOAP1 (modulator of apoptosis 1)
- MORC3 (MORC family CW-type zinc finger 3)
- MRPL52 (mitochondrial ribosomal protein L52)
- NNAT (neuronatin)
- NPY5R (neuropeptide Y receptor Y5)
- NT5E (5'-nucleotidase ecto)
- OPA3 (outer mitochondrial membrane lipid metabolism regulator OPA3)
- PARP16 (poly(ADP-ribose) polymerase family member 16)
- PCNX4 (pecanex 4)
- PGP (phosphoglycolate phosphatase)
- PLCG2 (phospholipase C gamma 2)
- PLEKHB1 (pleckstrin homology domain containing B1)
- PLXNA3 (plexin A3)
- PODXL2 (podocalyxin like 2)
- PRMT7 (protein arginine methyltransferase 7)
- PRRG4 (proline rich and Gla domain 4)
- RAD54L2 (RAD54 like 2)
- RAI14 (retinoic acid induced 14)
- RGS17 (regulator of G protein signaling 17)
- SIRAL2 (SIR2 antiphage like 2)
- SLC12A9 (solute carrier family 12 member 9)
- SLC26A6 (solute carrier family 26 member 6)
- SLCO4A1 (solute carrier organic anion transporter family member 4A1)
- SOBP (sine oculis binding protein homolog)
- SP1 (Sp1 transcription factor)
- SPATA7 (spermatogenesis associated 7)
- STBD1 (starch binding domain 1)
- TCTN1 (tectonic family member 1)
- TEP1 (telomerase associated protein 1)
- THBS3 (thrombospondin 3)
- TMEM115 (transmembrane protein 115)
- TRAPPC14 (trafficking protein particle complex subunit 14)
- TRAPPC6A (trafficking protein particle complex subunit 6A)
- TRMT2A (tRNA methyltransferase 2A)
- TSPYL2 (TSPY like 2)
- TSR2 (TSR2 ribosome maturation factor)
- TTC33 (tetratricopeptide repeat domain 33)
- USB1 (U6 snRNA biogenesis phosphodiesterase 1)
- VN1R1 (vomeronasal 1 receptor 1)
- WDR25 (WD repeat domain 25)
- ZBTB22 (zinc finger and BTB domain containing 22)
- ZBTB6 (zinc finger and BTB domain containing 6)
- ZFP69B (ZFP69 zinc finger protein B)
- ZKSCAN3 (zinc finger with KRAB and SCAN domains 3)
- ZNF219 (zinc finger protein 219)
- ZNF227 (zinc finger protein 227)
- ZNF365 (zinc finger protein 365)
- ZNF442 (zinc finger protein 442)
- ZNF510 (zinc finger protein 510)
- ZNF586 (zinc finger protein 586)
- ZNF652 (zinc finger protein 652)
- ZNF675 (zinc finger protein 675)
